Set: CRCGN014_HEPG2_24H:N23
Species: Homo sapiens
Database: Harmonizome dataset Carcinogenome Chemical Perturbation Carcinogenicity Signatures
Description: UnTrt perturbation at 24 h in HEPG2 (Carcinogenome)
Set type: small molecule perturbation
Association: gene-small molecule perturbation associations by differential expression of gene following small molecule perturbation
Measurement: gene expression by L1000 assay

Increased expression (16):
- UBQLN2 (ubiquilin 2)
- CIAO3 (cytosolic iron-sulfur assembly component 3)
- CHMP6 (charged multivesicular body protein 6)
- PMM2 (phosphomannomutase 2)
- DYNLT3 (dynein light chain Tctex-type 3)
- KCNK1 (potassium two pore domain channel subfamily K member 1)
- SGCB (sarcoglycan beta)
- CYCS (cytochrome c, somatic)
- ST3GAL5 (ST3 beta-galactoside alpha-2,3-sialyltransferase 5)
- ATP11B (ATPase phospholipid transporting 11B (putative))
- CCNF (cyclin F)
- NMU (neuromedin U)
- GSTZ1 (glutathione S-transferase zeta 1)
- LCN2 (lipocalin 2)
- PPIC (peptidylprolyl isomerase C)
- CASP2 (caspase 2)

Decreased expression (15):
- C2CD5 (C2 calcium dependent domain containing 5)
- RPS6KA1 (ribosomal protein S6 kinase A1)
- CCNB2 (cyclin B2)
- FBXL12 (F-box and leucine rich repeat protein 12)
- CDC20 (cell division cycle 20)
- LDHD (lactate dehydrogenase D)
- LOC124907782 (dual specificity protein phosphatase 22)
- CHMP4B (charged multivesicular body protein 4B)
- TLCD3A (TLC domain containing 3A)
- SUPV3L1 (Suv3 like RNA helicase)
- OXA1L (OXA1L mitochondrial inner membrane insertase)
- KCNK3 (potassium two pore domain channel subfamily K member 3)
- NGRN (neugrin, neurite outgrowth associated)
- TCEA2 (transcription elongation factor A2)
- SNAP25 (synaptosome associated protein 25)
